Organism: Homo sapiens
Source: Harmonizome dataset Tahoe Therapeutics Tahoe 100M Perturbation Atlas
Set type: drug perturbation
Association: gene-drug perturbation associations by differential expression of gene following drug perturbation
Measurement: gene expression by RNA-seq

Increased expression (100):
SAMD4A ZSWIM6 EXT1 HSP90AB1 HSP90AA1 PARP14 NPM1 LPP EFNA5 LIMCH1 HSP90B1 ALCAM STAT1 GOLGB1 ITGA2 GBE1 DSPP PLOD2 IFIT3 ENO1 TRIO IFI16 PDLIM5 MYO6 NAV2
CANX YWHAZ ARIH1 RNF213 DDX60 IFIT2 FBXO32 ERBIN VCL MYO1E FNDC3B ABL2 MX1 MYOF SEC31A FNIP1 PLSCR1 APLP2 EIF2AK2 HNRNPC ANKRD17 ARHGAP20 AFF1 LDHA FHIP1A
SP100 DDX60L AKAP13 HERC5 NR3C1 NEDD4L DYNC1H1 RAD51B CD109 PGBD5 FAM13A PALLD DST SCFD1 CEP350 MACC1 RIGI TNFAIP3 TTC3 ZC3HAV1 ETV6 SPATS2L BAZ1A MX2 HIVEP2
ARHGAP5 KDM2A RAB11FIP1 ANKIB1 TXNIP MACF1 TMF1 MAP3K13 ABTB2 INTS6 P4HA1 RAB10 MYH9 COPB1 CTNND1 SQSTM1 IFIH1 PTK2 ARRDC3 CSNK1A1 SAMD12 RAI14 ATXN1 ZBTB20 PHF3

Decreased expression (100):
- FN1 (fibronectin 1)
- NDRG1 (N-myc downstream regulated 1)
- GAPDH (glyceraldehyde-3-phosphate dehydrogenase)
- HMGA1 (high mobility group AT-hook 1)
- ACTG1 (actin gamma 1)
- FTL (ferritin light chain)
- TMSB10 (thymosin beta 10)
- ERO1A (endoplasmic reticulum oxidoreductase 1 alpha)
- RPL35A (ribosomal protein L35a)
- POTEF (POTE ankyrin domain family member F)
- HSPA5 (heat shock protein family A (Hsp70) member 5)
- NAMPT (nicotinamide phosphoribosyltransferase)
- FAM3C (FAM3 metabolism regulating signaling molecule C)
- ZFP36L1 (ZFP36 like 1 zinc finger CCCH-type)
- S100A6 (S100 calcium binding protein A6)
- P4HB (prolyl 4-hydroxylase subunit beta)
- IGFBP3 (insulin like growth factor binding protein 3)
- UBA6 (ubiquitin like modifier activating enzyme 6)
- USP3 (ubiquitin specific peptidase 3)
- GARS1 (glycyl-tRNA synthetase 1)
- FAM162A (family with sequence similarity 162 member A)
- PTMA (prothymosin alpha)
- FOSL1 (FOS like 1, AP-1 transcription factor subunit)
- MAP4K5 (mitogen-activated protein kinase kinase kinase kinase 5)
- RPL34 (ribosomal protein L34)
- MT2A (metallothionein 2A)
- TFG (trafficking from ER to golgi regulator)
- CCNL1 (cyclin L1)
- RPS19 (ribosomal protein S19)
- AREG (amphiregulin)
- RPL8 (ribosomal protein L8)
- CCND1 (cyclin D1)
- TSC22D2 (TSC22 domain family member 2)
- HIF1A (hypoxia inducible factor 1 subunit alpha)
- MARCHF6 (membrane associated ring-CH-type finger 6)
- RPL28 (ribosomal protein L28)
- TOP1 (DNA topoisomerase I)
- MSMO1 (methylsterol monooxygenase 1)
- PTP4A2 (protein tyrosine phosphatase 4A2)
- G0S2 (G0/G1 switch 2)
- FLNA (filamin A)
- LAMB3 (laminin subunit beta 3)
- RNF145 (ring finger protein 145)
- PKM (pyruvate kinase M1/2)
- RBPJ (recombination signal binding protein for immunoglobulin kappa J region)
- GNAS (GNAS complex locus)
- RPS29 (ribosomal protein S29)
- ATP5F1B (ATP synthase F1 subunit beta)
- NUP58 (nucleoporin 58)
- ITGB1 (integrin subunit beta 1)
- RTN4 (reticulon 4)
- LY6E (lymphocyte antigen 6 family member E)
- DHX9 (DExH-box helicase 9)
- PHLDA1 (pleckstrin homology like domain family A member 1)
- LOC112694756 (uncharaterized LOC112694756)
- SREK1 (splicing regulatory glutamic acid and lysine rich protein 1)
- ADAM9 (ADAM metallopeptidase domain 9)
- CRABP2 (cellular retinoic acid binding protein 2)
- PPDPF (pancreatic progenitor cell differentiation and proliferation factor)
- PLEC (plectin)
- FTH1 (ferritin heavy chain 1)
- GPRC5A (G protein-coupled receptor class C group 5 member A)
- TRA2B (transformer 2 beta homolog)
- UQCRB (ubiquinol-cytochrome c reductase binding protein)
- NDFIP1 (Nedd4 family interacting protein 1)
- NFKBIA (NFKB inhibitor alpha)
- ENO2 (enolase 2)
- RPL5 (ribosomal protein L5)
- MBOAT2 (membrane bound glycerophospholipid O-acyltransferase 2)
- UGCG (UDP-glucose ceramide glucosyltransferase)
- CLDN4 (claudin 4)
- TM4SF1 (transmembrane 4 L six family member 1)
- ELF3 (E74 like ETS transcription factor 3)
- CCNI (cyclin I)
- RPL36 (ribosomal protein L36)
- MXD1 (MAX dimerization protein 1)
- PHLDA2 (pleckstrin homology like domain family A member 2)
- RPS23 (ribosomal protein S23)
- PABPN1 (poly(A) binding protein nuclear 1)
- SPINT2 (serine peptidase inhibitor, Kunitz type 2)
- RPS21 (ribosomal protein S21)
- RPLP2 (ribosomal protein lateral stalk subunit P2)
- PFN1 (profilin 1)
- G2E3 (G2/M-phase specific E3 ubiquitin protein ligase)
- MDK (midkine)
- BHLHE40 (basic helix-loop-helix family member e40)
- RPS5 (ribosomal protein S5)
- CTSD (cathepsin D)
- CHMP2B (charged multivesicular body protein 2B)
- SREK1IP1 (SREK1 interacting protein 1)
- UBE2D3 (ubiquitin conjugating enzyme E2 D3)
- PLAUR (plasminogen activator, urokinase receptor)
- RPS8 (ribosomal protein S8)
- DHX15 (DEAH-box helicase 15)
- SCD (stearoyl-CoA desaturase)
- NPEPPS (aminopeptidase puromycin sensitive)
- HNRNPD (heterogeneous nuclear ribonucleoprotein D)
- SEMA3B (semaphorin 3B)
- RPL9 (ribosomal protein L9)
- CAPZA1 (capping actin protein of muscle Z-line subunit alpha 1)

Gene list: venetoclax_NCI-H2347
venetoclax perturbation in NCI-H2347 cell line (Tahoe Therapeutics)
